Organism: Homo sapiens
Source: Harmonizome dataset Tahoe Therapeutics Tahoe 100M Perturbation Atlas
Set type: drug perturbation
Association: gene-drug perturbation associations by differential expression of gene following drug perturbation
Measurement: gene expression by RNA-seq

Increased expression (100):
NDRG1, ZSWIM6, HIVEP2, INTS6, KCNMA1, MT2A, FAT1, HNRNPH1, GBE1, FLNB, HSP90AA1, ENO2, RACK1, FLNA, RUNX1, RPL37A, LOC112694756, RPS12, TUFT1, SRRM2, SLC2A3, RPS3, SHB, PDLIM5, CRIM1,
RNF145, PLEC, HSP90AB1, HSPA8, MGAT5, SEMA4A, RPS19, ABL2, ATP2B1, CTBP2, APLP2, NPTN, RPS17, SLC38A2, TRIO, MCL1, ZMIZ1, PPP1R15A, HNRNPA2B1, RPL9, SFPQ, POU2F2, CADM1, RPL12, FGF18,
KTN1, FERMT2, AGO2, SLC6A6, FAM13A, GPRC5A, RPL23, NDEL1, ABLIM1, EEF2, DNAJC3, FMNL2, PCBP2, GLS2, RCOR1, TPM3, CAPZA2, LMNA, CHST11, DCAF6, GPATCH2L, UBA6, FOSB, PPFIBP1, ANGPTL4,
PGM3, ERO1A, ANKRD11, ARRDC3, MKNK2, PAG1, MYO1B, KDM4C, DYRK1A, PICALM, HLA-C, HELZ, RBPJ, IGF2, EIF4H, HUWE1, ATXN1, LRRC23, PABPC1, MAP4K4, HERC4, VEGFA, TTC19, ANXA2, TBC1D8

Decreased expression (100):
- CYP1B1 (cytochrome P450 family 1 subfamily B member 1)
- PTGS2 (prostaglandin-endoperoxide synthase 2)
- FN1 (fibronectin 1)
- GAPDH (glyceraldehyde-3-phosphate dehydrogenase)
- NRG1 (neuregulin 1)
- ITGA1 (integrin subunit alpha 1)
- NAMPT (nicotinamide phosphoribosyltransferase)
- SQSTM1 (sequestosome 1)
- HMGA2 (high mobility group AT-hook 2)
- HSP90B1 (heat shock protein 90 beta family member 1)
- TMEM156 (transmembrane protein 156)
- HLA-B (major histocompatibility complex, class I, B)
- TMSB4X (thymosin beta 4 X-linked)
- KLHL5 (kelch like family member 5)
- TPT1 (tumor protein, translationally-controlled 1)
- OSMR (oncostatin M receptor)
- PTMA (prothymosin alpha)
- S100A6 (S100 calcium binding protein A6)
- SOS1 (SOS Ras/Rac guanine nucleotide exchange factor 1)
- CANX (calnexin)
- SOX4 (SRY-box transcription factor 4)
- SCD (stearoyl-CoA desaturase)
- RAI14 (retinoic acid induced 14)
- SYT1 (synaptotagmin 1)
- GLIS3 (GLIS family zinc finger 3)
- ETV1 (ETS variant transcription factor 1)
- AOPEP (aminopeptidase O (putative))
- NRP1 (neuropilin 1)
- GCC2 (GRIP and coiled-coil domain containing 2)
- IRF2BP2 (interferon regulatory factor 2 binding protein 2)
- ITGA2 (integrin subunit alpha 2)
- PLEKHA5 (pleckstrin homology domain containing A5)
- BZW1 (basic leucine zipper and W2 domains 1)
- ZFP36L1 (ZFP36 like 1 zinc finger CCCH-type)
- ETV6 (ETS variant transcription factor 6)
- ZMYND8 (zinc finger MYND-type containing 8)
- IFI27 (interferon alpha inducible protein 27)
- ABCA1 (ATP binding cassette subfamily A member 1)
- CALM2 (calmodulin 2)
- HIPK2 (homeodomain interacting protein kinase 2)
- GPCPD1 (glycerophosphocholine phosphodiesterase 1)
- HIF1A (hypoxia inducible factor 1 subunit alpha)
- IER3 (immediate early response 3)
- ARHGAP35 (Rho GTPase activating protein 35)
- SMOX (spermine oxidase)
- LOC102724023 (glutamine amidotransferase class 1 domain containing 3B)
- POLR2A (RNA polymerase II subunit A)
- P4HA1 (prolyl 4-hydroxylase subunit alpha 1)
- CENPF (centromere protein F)
- TAS2R14 (taste 2 receptor member 14)
- NPEPPS (aminopeptidase puromycin sensitive)
- CALU (calumenin)
- MKI67 (marker of proliferation Ki-67)
- TPR (translocated promoter region, nuclear basket protein)
- IFI16 (interferon gamma inducible protein 16)
- HSPA5 (heat shock protein family A (Hsp70) member 5)
- ARL6IP1 (ARL6 interacting reticulophagy regulator 1)
- ASH1L (ASH1 like histone lysine methyltransferase)
- DENND5B (DENN domain containing 5B)
- KCNQ5 (potassium voltage-gated channel subfamily Q member 5)
- H1-0 (H1.0 linker histone)
- FAM20C (FAM20C golgi associated secretory pathway kinase)
- MAP3K5 (mitogen-activated protein kinase kinase kinase 5)
- ACSL4 (acyl-CoA synthetase long chain family member 4)
- RAD21 (RAD21 cohesin complex component)
- TMEM165 (transmembrane protein 165)
- P4HA2 (prolyl 4-hydroxylase subunit alpha 2)
- PLIN2 (perilipin 2)
- RRBP1 (ribosome binding protein 1)
- SMURF2 (SMAD specific E3 ubiquitin protein ligase 2)
- NPC1 (NPC intracellular cholesterol transporter 1)
- KDM3A (lysine demethylase 3A)
- TFPI2 (tissue factor pathway inhibitor 2)
- PARP14 (poly(ADP-ribose) polymerase family member 14)
- DNAH5 (dynein axonemal heavy chain 5)
- USP34 (ubiquitin specific peptidase 34)
- MCTP2 (multiple C2 and transmembrane domain containing 2)
- ZBTB20 (zinc finger and BTB domain containing 20)
- ATP1B1 (ATPase Na+/K+ transporting subunit beta 1)
- SSH1 (slingshot protein phosphatase 1)
- PDE4D (phosphodiesterase 4D)
- UBE2K (ubiquitin conjugating enzyme E2 K)
- FDPS (farnesyl diphosphate synthase)
- TM4SF1 (transmembrane 4 L six family member 1)
- DHRS3 (dehydrogenase/reductase 3)
- FAF2 (Fas associated factor family member 2)
- MX2 (MX dynamin like GTPase 2)
- ASPH (aspartate beta-hydroxylase)
- SPATS2L (spermatogenesis associated serine rich 2 like)
- BPTF (bromodomain PHD finger transcription factor)
- FAM114A1 (family with sequence similarity 114 member A1)
- KHDRBS1 (KH RNA binding domain containing, signal transduction associated 1)
- LRP5 (LDL receptor related protein 5)
- NRIP1 (nuclear receptor interacting protein 1)
- TFPI (tissue factor pathway inhibitor)
- PAFAH1B1 (platelet activating factor acetylhydrolase 1b regulatory subunit 1)
- S100A10 (S100 calcium binding protein A10)
- RUNX2 (RUNX family transcription factor 2)
- KPNB1 (karyopherin subunit beta 1)
- UGDH (UDP-glucose 6-dehydrogenase)

Set: NVP-BHG712_SW 900
NVP-BHG712 perturbation in SW 900 cell line (Tahoe Therapeutics)
